Organism: Homo sapiens
Source: Enrichr library LINCS L1000 Chem Pert
Set type: genes differentially expressed after treatment with a drug or compound
Resource: https://clue.io/

Up-regulated or higher (14):
- AAGAB (alpha and gamma adaptin binding protein)
- BRD3OS (BRD3 opposite strand)
- CD4 (CD4 molecule)
- CLEC7A (C-type lectin domain containing 7A)
- CLINT1 (clathrin interactor 1)
- CPOX (coproporphyrinogen oxidase)
- EIF5A (eukaryotic translation initiation factor 5A)
- KBTBD11 (kelch repeat and BTB domain containing 11)
- LSM14A (LSM14A mRNA processing body assembly factor)
- MARS1 (methionyl-tRNA synthetase 1)
- MLEC (malectin)
- NPAS2 (neuronal PAS domain protein 2)
- RADX (RPA1 related single stranded DNA binding protein, X-linked)
- TAF6 (TATA-box binding protein associated factor 6)

Down-regulated or lower (9):
APOC4 RAI14 CCHCR1 ADAM17 BCKDHB POLB DLEC1 ADSS2 ERAP1

Gene list: CPC001 PC3 24H-ginsenoside-rc-10.0
